Oleic acid_A549
Homo sapiens, Harmonizome dataset Tahoe Therapeutics Tahoe 100M Perturbation Atlas

Oleic acid perturbation in A549 cell line (Tahoe Therapeutics)

Set type: drug perturbation
Association: gene-drug perturbation associations by differential expression of gene following drug perturbation
Measurement: gene expression by RNA-seq

Increased expression (100):
FTH1 SPTBN1 EEF2 CRIM1 HSP90AB1 SMAD3 PLEC MDM2 SOD2 MYH9 TNIP1 PPP1R15A PFKFB3 NPM1 ABTB2 SHB NAV2 FLNA ARHGAP26 HIVEP2 SEPTIN9 GPRC5A EEF1A1 FNDC3B TGM2
SIPA1L3 RPS2 BNIP3L MSN KTN1 NRIP1 HSPD1 TRIO LOC112694756 HERC4 GOLGA4 DSTN MYO1B TAF15 DYNC1H1 NFE2L2 TPM3 TIPARP RNF145 SFTPA2 ANKRD11 LAMC1 FMNL2 HELZ PABPC1
BIRC3 UBR5 RHCG MYO10 EIF4B EREG APLP2 GLS2 BHLHE40 WDR43 TBC1D8 SMYD3 NBAS DNAJC5 INTS6 SET AGO2 NEDD4 PRELID2 ZCCHC7 PPP6R3 HNRNPA2B1 HIPK2 P4HB PDZD8
OGT SPTAN1 SETD5 RUNX1 DSCAM DGKD CTNNA1 PRPF8 GDI2 EIF4A2 UBA2 CA8 HNRNPA1 SMG1 KRT18 HSPA9 GPATCH2L EGLN1 SLC4A7 ARIH1 TNFRSF10B FAT1 CANX OGA RBPJ

Decreased expression (100):
- TMSB10 (thymosin beta 10)
- PDE4D (phosphodiesterase 4D)
- MT1X (metallothionein 1X)
- GAPDH (glyceraldehyde-3-phosphate dehydrogenase)
- PHLDB2 (pleckstrin homology like domain family B member 2)
- MT2A (metallothionein 2A)
- IGFBP4 (insulin like growth factor binding protein 4)
- TPT1 (tumor protein, translationally-controlled 1)
- VIM (vimentin)
- CD55 (CD55 molecule (Cromer blood group))
- BASP1 (brain abundant membrane attached signal protein 1)
- ACTG1 (actin gamma 1)
- NDRG1 (N-myc downstream regulated 1)
- TM4SF1 (transmembrane 4 L six family member 1)
- KRT81 (keratin 81)
- AKAP12 (A-kinase anchoring protein 12)
- AKR1C2 (aldo-keto reductase family 1 member C2)
- EFNA5 (ephrin A5)
- S100A6 (S100 calcium binding protein A6)
- EIF1 (eukaryotic translation initiation factor 1)
- OSMR (oncostatin M receptor)
- PAPPA (pappalysin 1)
- PITPNC1 (phosphatidylinositol transfer protein cytoplasmic 1)
- IGFBP3 (insulin like growth factor binding protein 3)
- RPS24 (ribosomal protein S24)
- EGR1 (early growth response 1)
- VCL (vinculin)
- TFPI (tissue factor pathway inhibitor)
- EHBP1 (EH domain binding protein 1)
- ITGB1 (integrin subunit beta 1)
- ANXA2 (annexin A2)
- MAML3 (mastermind like transcriptional coactivator 3)
- ZFP36L1 (ZFP36 like 1 zinc finger CCCH-type)
- ATP1B1 (ATPase Na+/K+ transporting subunit beta 1)
- AUTS2 (activator of transcription and developmental regulator AUTS2)
- GRB10 (growth factor receptor bound protein 10)
- PTMA (prothymosin alpha)
- ZMYND8 (zinc finger MYND-type containing 8)
- ZBTB20 (zinc finger and BTB domain containing 20)
- RPL35A (ribosomal protein L35a)
- PDE10A (phosphodiesterase 10A)
- RPS19 (ribosomal protein S19)
- SERPINE1 (serpin family E member 1)
- IFI6 (interferon alpha inducible protein 6)
- STAT1 (signal transducer and activator of transcription 1)
- ARL4C (ARF like GTPase 4C)
- ASPH (aspartate beta-hydroxylase)
- DOCK5 (dedicator of cytokinesis 5)
- THSD4 (thrombospondin type 1 domain containing 4)
- RPLP1 (ribosomal protein lateral stalk subunit P1)
- EXT1 (exostosin glycosyltransferase 1)
- KLF6 (KLF transcription factor 6)
- RPL34 (ribosomal protein L34)
- PARP14 (poly(ADP-ribose) polymerase family member 14)
- BTG1 (BTG anti-proliferation factor 1)
- CSGALNACT1 (chondroitin sulfate N-acetylgalactosaminyltransferase 1)
- LMNA (lamin A/C)
- RRBP1 (ribosome binding protein 1)
- RPL26 (ribosomal protein L26)
- SLC38A2 (solute carrier family 38 member 2)
- TMSB4X (thymosin beta 4 X-linked)
- PNRC1 (proline rich nuclear receptor coactivator 1)
- RPS21 (ribosomal protein S21)
- CALM2 (calmodulin 2)
- ABTB3 (ankyrin repeat and BTB domain containing 3)
- HSPA5 (heat shock protein family A (Hsp70) member 5)
- TANC2 (tetratricopeptide repeat, ankyrin repeat and coiled-coil containing 2)
- SMURF2 (SMAD specific E3 ubiquitin protein ligase 2)
- NUCKS1 (nuclear casein kinase and cyclin dependent kinase substrate 1)
- ZFHX3 (zinc finger homeobox 3)
- FTL (ferritin light chain)
- CCDC88A (coiled-coil and HOOK domain protein 88A)
- LDHA (lactate dehydrogenase A)
- PTPN12 (protein tyrosine phosphatase non-receptor type 12)
- LRRFIP1 (LRR binding FLII interacting protein 1)
- SLC38A1 (solute carrier family 38 member 1)
- ALCAM (activated leukocyte cell adhesion molecule)
- MARCKS (myristoylated alanine rich protein kinase C substrate)
- CAVIN1 (caveolae associated protein 1)
- HIF1A (hypoxia inducible factor 1 subunit alpha)
- RPL23 (ribosomal protein L23)
- MYL12A (myosin light chain 12A)
- IFIH1 (interferon induced with helicase C domain 1)
- PARP4 (poly(ADP-ribose) polymerase family member 4)
- KPNB1 (karyopherin subunit beta 1)
- HMGA2 (high mobility group AT-hook 2)
- SLC35F3 (solute carrier family 35 member F3)
- SLCO1B3 (solute carrier organic anion transporter family member 1B3)
- HLA-B (major histocompatibility complex, class I, B)
- WSB1 (WD repeat and SOCS box containing 1)
- MAP1B (microtubule associated protein 1B)
- S100A10 (S100 calcium binding protein A10)
- HMGA1 (high mobility group AT-hook 1)
- PTGS2 (prostaglandin-endoperoxide synthase 2)
- ITGA2 (integrin subunit alpha 2)
- ALDH1A1 (aldehyde dehydrogenase 1 family member A1)
- RPS27A (ribosomal protein S27a)
- ABCC3 (ATP binding cassette subfamily C member 3)
- EIF4A1 (eukaryotic translation initiation factor 4A1)
- IRF2BP2 (interferon regulatory factor 2 binding protein 2)
